Organism: Homo sapiens
Source: Enrichr library HDSigDB Human 2021
Set type: gene signatures collected for Huntington's disease research
Resource: https://www.hdinhd.org/

Genes (1630):
NPAS2, RAB7B, CREG1, ACOT13, ISCU, NCOA6, RAB5IF, ACY3, SMPX, MT1X, KRT28, RPRD2, EMCN, NR4A1, RET, ELK4, XKR6, BASP1, KALRN, SYN3, RBM4, STBD1, LRRC7, UTP14A, DCDC2B,
IFITM1, AGPAT2, GNG5, IL18BP, ACSS3, CACNA1F, INKA2, PDE6G, COX6C, PCBP3, GPR183, NFIA, UNC80, PLPP3, GLIS3, INO80D, ZNF398, KCNH7, WNT3A, SYNE1, SEC11C, PTGFRN, PCDH11Y, DAP, RUMY3,
BCL6B, MYBPC3, RPL4, CCK, FYB2, NDUFAF4, EIF3K, DCDC2C, CSMD1, CCDC59, TZMP1, ADH1A, GRIN2A, SOX18, SELENOF, CCDC74B, PLA2G5, S100A11, HTR5A, TRPC5, FOXC1, RPL21, CFAP126, CEACAM1, PCBD2,
ORC6, ENTR1, ADGRE2, DEFB136, ADH1B, AMD1, DEGS2, ST6GALNAC2, SP2, REV3L, FAM124A, SPRYD3, DAPK3, CARHSP1, ZNF644, AXIN2, ITGBL1, SHC3, CENPU, PTPRQ, STMN1, MGMT, CEACAM7, GLOD4, UPF3B,
BTBD16, CNTNAP2, CCN3, ZFP14, DYNLRB1, PTCHD1, ZBTB6, SELP, MT-ND5, CNOT3, CD180, DNAJC4, NUP43, MAL, EHF, NPAT, XKR4, PCP2, SH2D3C, TXLNG, CA4, PCDHGA7, LRRC17, ZNF382, BAZ2B,
IBSP, GAMT, ZSCAN2, SLC35F4, DGKA, OXSR1, CEP350, ABRA, RGS19, IL17RB, TMEM108, CSNK2A2IP, RRAS, STRN3, ACTA2, RPA1, POLR2A, RPUSD1, DDTL, CCDC169, PLEKHN1, PIBF1, H2BC4, SMAP1, TAF9,
CFP, KMT2C, UBC, BTBD1, PCDHA9, DMRTC1B, R3HDM2, GPS2, PRDM9, CYTH1, TAS1R3, CPOX, POU3F2, CSNK2B, SEBOX, EIF4A2, CDKAL1, HLX, NFKBIB, CXCR2, VAX2, CDK2AP2, PRRC2C, DCAKD, SRSF5,
PCM1, TMEM60, ZNF880, HSPA1L, SLC60A2, SHISA7, FZD3, NF1, FAR2, MAP3K8, ARHGAP6, NUP214, TRNP1, ARHGEF33, ADGRL4, BHLHA15, CD28, FPR1, SPAG17, MIOS, ALOX12B, ZMYM2, PRDM8, GYPA, MISP3,
TASL, SRSF12, ANKHD1, MTX1, GNAT1, TNFSF18, RALGAPA1, MYH9, HTR2A, CD33, MYL9, GIGYF2, MYLK, RYR1, SVEP1, DEXI, CACNG3, TMEM45A, SH3BGRL3, RTL8C, MICAL2, PSG4, SMTN, PSG7, PTN,
TMA7, ALG11, WDCP, CCDC74A, GPR88, RTL8A, MAOB, GIMAP8, RAD52, ZNF91, ANO3, PTGDS, ZNF750, PRR15L, CPEB4, H2BC5, KLF6, TGFA, ZMIZ1, ATR, DLD, OLIG2, BOLA3, ANKEF1, RPP40,
GIN1, RANBP17, LRRC75A, NPAS3, GPR75, MORN2, BTBD7, FER, HES3, RERE, CYTH4, ZNF107, REV1, NDUFC1, TMCC3, CD248, KMT2E, BRCA2, GFY, CBL, MCC, PAM, PPDPF, BARHL2, NDST2,
ANKRD1, CREBBP, QSER1, PRADC1, SH2B3, SYT10, KCNH5, SCML2, S100A8, SMARCA1, CR2, CYYR1, DDI1, SLC38A6, CARMIL1, WDR89, TACR1, RDM1, METTL23, RBM33, NUP98, CFAP300, PTCHD4, SLX4, KLF5,
AOC3, TM4SF20, PRDM5, RIMS2, NIPBL, H2BC6, NPY, DDT, OSTC, MTFR2, H2AC19, CTNNA3, PHF14, OR51E1, HIVEP3, SRPX, TBXA2R, SI, EFCAB5, UQCR10, ETV5, DOK1, HSD17B2, DRC4, CAT,
CEP112, KMT2A, ATP13A5, MYO16, ATG12, LIX1L, CST3, PSG8, LSM2, LNPEP, CFAP46, GNAZ, R3HDM1, SLCO1B3, TMPRSS15, TAC3, SPATA31F3, PIK3C2A, SOX7, PCDHB7, KCNIP3, MPC2, KLK6, NRK, ZNF718,
H2AC18, GRK1, DR1, ALAS2, SFRP5, FIGN, SRGN, RPL19, PHF6, FEM1A, RTN4R, IL2, LRTM1, SIGLECL1, STAC3, BMP7, TCP11L1, SIGLEC1, NUDT3, DHDH, PCDHB5, KLHL17, RNF111, GABRR2, HCN4,
PSG3, ABI3BP, UBE3D, CAAP1, TRAM2, TYMS, CEP162, ARHGAP25, IL16, DMRTA1, GNAI1, OR10H1, DDX3Y, ZIC5, KANSL1L, CEACAM21, G6PC3, NAT8B, TBCA, ADAM20, SH3RF3, GREB1, NFKBID, BICRA, POLR2D,
ZNF728, TOMM6, CARTPT, USP50, PCNT, NDE1, GJA1, GAB3, TMEM35B, VEGFB, SLC13A1, FSTL4, HCFC1, ZFP36L2, MT2A, CORO6, HNMT, SNRPE, CRYAB, NDUFV3, KRTCAP2, FTH1, MRPS24, LPP, PLP1,
LRRC18, SLC27A6, PARD3B, ZNF454, POU5F1, NDUFA12, HCFC1R1, RTL1, SLC7A15P, COPS9, PDE5A, EXOC4, TSPAN15, NDUFS8, FRAT1, XPA, STARD6, EPX, PCGF6, FCER1G, VPS37A, VKORC1, BPTF, AKAP10, CPN2,
CEP76, ZNF804A, C5AR1, EPHA6, ZNF99, LCA5L, SMAD4, SKOR2, CARD19, DPM3, FA2H, TNFSF13B, EPB41L5, APEX2, RUMY4, NR0B2, FCRL6, ZNF473, RPL27, ANKHD1-EIF4EBP3, ATN1, ITPR2, MMRN2, ZNF716, UBE2E1,
SLC13A5, ZDHHC21, PPBP, LMO2, ANXA3, SNAI2, WDR44, LRRC19, HGS, PCDHB12, GNAI2, CAPZB, IFT70B, FOXQ1, TCEA3, GRN, RPL22L1, HBQ1, METTL21EP, CDH15, TJP3, NUFIP2, PLA2G4A, MARCHF11, CEACAM5,
RPL14, ELF2, HMGCL, RANBP9, LRBA, RAMP2, ZC3H6, LY6G6E, NUP93, YPEL3, NEUROD2, PPP1R1A, GRINA, ZNF595, USF3, ANKUB1, PWWP2A, CDH12, CCDC183, NDST3, ZNF418, OPTC, CPA6, HMGB1, CENPX,
PPFIA2, TAGLN2, ZNF490, KTN1, ACTB, SIGLEC24P, NFATC3, ELOB, SDHAF4, HSPB7, SSTR1, DCST1, RFX7, ZNF804B, ASH1L, GSTP1, ZNF136, CMAHP, CNOT4, CNPY1, ARL8B, LIN28A, RASGEF1B, ADH1C, HDAC9,
NSG2, NR4A2, CALCA, CYB5D1, EP300, DCC, DUSP4, APOC1, TANC2, EOLA1, PCDH9, ZNF287, EML5, MMACHC, DVL3, HOXB6, LSM7, HMGCS1, HACD1, SAP25, NRG3, SPATA9, DENND2B, FUT9, PSG1,
GRIK2, AKNA, TRPC6, CYP24A1, CASS4, ZMAT1, RGS5, GPX3, SEMA6A, CBFA2T3, P4HA3, PLA2R1, UXS1, DNAJC24, NAA38, NRG1, SPATA31D3, BCL2L14, PRICKLE4, ZNF511, ANKRD13A, BMI1, VCAN, CSF2RB, GDE1,
TMEM74, ARID5B, ZXDC, ADAMTS12, VEZF1, HIVEP1, SKA3, SRM, MS4A6A, QKI, CES2, FOXF2, ZNF746, LYST, SEC24A, REEP6, HBA1, HSPB6, CD24, TMOD1, ZBED6, NEDD9, ONECUT3, PP2D1, NEXN,
ATAD2, DALRD3, PCDHA8, MAPK6, GAL, ASXL3, OTOS, SYCP2, WFIKKN1, GATAD2B, SIGLEC6, EXPH5, FGD4, CBLL1, ABCC9, CBR1, OPRM1, ANKRD17, PRKDC, CNTN4, FOXJ3, PMP22, ZFHX3, PF4, FHL3,
CFAP69, COX4I2, GLCCI1, ZNF407, VPS13C, PGLYRP1, BLOC1S1, KCNA2, GINS2, ZNF280C, IQCJ, TPM2, MORC2, ATG10, NCF4, SLC8A1, ANKRD34B, ADAMTS3, ETHE1, PODXL, TMEM167B, RTP3, ALAS1, CIBAR2, TP53BP2,
ZMAT2, TRMT1L, NDUFS7, TAOK1, ARG2, ATP5IF1, LGALS9, FAM89B, TEX15, KLF12, CFAP47, CNKSR2, ZNF493, F8, OVOL1, GRPR, ADGRV1, NBEA, ZNF652, ZNF208, ZNF780A, LSM8, ARGLU1, MUC6, PHYKPL,
CILP, CLCF1, PABPC1L, LCP2, SP100, EDA2R, PCDHB11, PRR36, LENG9, MPP4, SERTM2, UBA52, GAS2L3, NXPE2, CCNK, EIF5B, POU6F2, FHL2, GABRB1, FOXN3, PSG9, HIGD1B, RHPN2P1, CLTC, CDKN1B,
TRPM1, EFNA1, ONECUT1, PTPRB, ZWINT, LEF1, ZDHHC22, LIN54, PACC1, NKAIN3, NHLRC4, LAPTM4A, CA7, SETD2, GYPE, CCL27, SWT1, MRPS15, WHAMM, SCX, TG, ARID1A, FOXF1, GP1BB, NAT8,
TRPV3, NRN1L, ANGPT1, PEAK1, EZHIP, HAS2, PROB1, ITPR1, CEACAM6, THEMIS, EVI2B, KMT5A, SMOC1, SHPRH, TTN, CD300LF, HSD3B1, CHN2, GLIS1, CRAT, RPL10A, CCL11, SPATA7, CDK6, SLC6A20,
SLCO1B1, H3C15, TPH2, ALG3, MEST, MICALL2, LSM5, BAZ1A, H1-4, ITPA, PIK3R5, COX8A, TRIM59, PALM2AKAP2, GNG13, KCNG3, STK10, TNS2, TFAP2A, PRPF40A, HOXB7, SLC45A3, TLCD3A, VAT1, HNRNPCL4,
RPS20, HYDIN, CADM4, NDST4, HPCAL1, ELP3, ZFP37, CEBPD, FCF1, SCMH1, OCSTAMP, CETN2, CARD11, COL8A2, YIF1B, AGBL1, ENC1, CD79A, EIF4EBP1, HIF1A, MDGA2, DISP1, HNRNPCL2, ADGRF5, LGALS9C,
MT-ND6, H2BC13, CCL8, CHDH, WDR31, MRPL54, HSPB1, ZFR, PDE6H, ABCC2, PPARGC1A, PABPC5, CD82, PALLD, H2BC21, ADGRL3, B9D2, NTSR1, IDO2, NOTUM, CCDC60, RNF180, MMP13, GSTA1, FAM221B,
ADNP, IL36G, SEPTIN2, IFT20, CD68, AKAP9, NETO2, GABBR2, NFAT5, ENG, CCDC171, CRAMP1, GCNT7, MNDA, NOSTRIN, SFT2D2, RESF1, ZNF865, ZNF800, CENPF, RPS27L, XPR1, SAP30L, EPHX4, RPL37,
IFT70A, MBD5, TIMM8B, LINGO2, RADIL, NAALAD2, PSG6, TREX1, EOLA2, BMP2K, PDAP1, GPR63, LY96, BEX2, SPATA31D1, SNED1, FILIP1L, CCDC182, CCL13, CD93, HIPK2, GABRA6, CDR1, SLAIN1, ADIPOR2,
GPC6, UBE2I, BAMBI, ZNF580, ZCRB1, FRAT2, GPRIN3, PCDHB9, ITGA1, IGSF9B, CTXN3, FAM135A, ARHGAP21, BLM, SIMC1, LAMP2, SLC5A12, ATP8A2, SCAND1, DZIP1, CAPS2, TEK, SLC26A1, HRCT1, GIMAP6,
SRSF7, SMC3, CCDC121, RING1, MYH11, METTL27, ICAM5, MPIG6B, FGF10, PAIP2, CCDC141, H2AC4, STK3, TSPEAR, ATAT1, NEB, SORBS2, OPN4, GTPBP2, ASTE1, UBALD1, H2AC20, ZNF235, EFCAB9, YLPM1,
RDH5, FLT1, HNRNPC, CDH3, ZBTB20, INKA1, SNAP91, PDE6A, DMXL2, CLOCK, CLEC1A, H2BC8, PCDHA6, IL18, TMEM258, GNAS, ZDBF2, PLAC9, PIP4K2C, NFIX, STX19, MPP2, PNPLA2, TTLL1, GABRG3,
ESYT2, ELOF1, C8G, VSIG8, LAMA4, POM121B, MAGI2, SLC38A12, APC, ZNF362, ADAMTS6, TMEM86B, HNF1B, ZNF436, PCDHB6, BLOC1S4, CLDN4, MFAP3, GPR171, COX6A1, TEDDM1, MAP3K7CL, KLF2, CFTR, P2RY14,
WASL, CORO1B, ZC3H14, TCF7, MCMBP, ANKRD34C, CREB5, TRPM6, TNS3, CALB1, JAM3, SNTG1, ZFHX4, ZNF292, HTR2B, FAM177A1, AFF2, TBC1D8, SOX12, SHANK1, RAPH1, RBIS, PYHIN1, PCDHGB1, SLC17A7,
PCDHB8, CALD1, DMD, DYNLL2, SERPINA10, GSTA2, DEF6, MAGEB16, OR10H5, CYB5R2, ATP10D, GSTA5, FGFR4, AQP11, SERPINB1, CBLL2, SGCD, HSD11B2, ABHD14A, DARS1, NEFM, DLX6, RORB, EXOC6, NDUFAF6,
ANGPTL3, CALM1, BRWD3, SLC26A3, CEP295, DMRTB1, TRAPPC3, FOXD1, FAT3, TCTN1, PROSER1, IFT43, CAMK4, FAT2, ARID2, JMJD1C, CD209, NSMCE4A, SP110, RAB4A, FBXO25, ZNF592, MTRFR, MAML2, KLF3,
PPP1R3B, METTL21C, SSTR4, SRCAP, EGR1, PRKAG3, EIF3J, H3C14, SPACA6, COMMD3-BMI1, KIAA1549L, MYLK4, FASLG, EPB41L4B, MT-CO2, ATXN2, DCLRE1C, RPS27, PDE8A, SELPLG, IGFLR1, ZGRF1, STK32A, DTNB, LTBP2,
PCDHB10, NTM, SOCS7, CAMK2N2, MS4A6E, FAU, MKI67, SACK1D, IER5L, OSMR, FNDC1, TFG, ALMS1, MRTFB, RFC5, LXN, HECW1, TYR, DPF1, SLC29A3, GRP, POU5F1B, POLR2I, VSTM4, ZNF729,
MT-ND4L, RNF43, DHX57, IFITM10, ZNF726, ZSCAN10, SLITRK3, MOAP1, NTF4, NTSR2, HS6ST3, FAM50A, RTL8B, SPINT2, EMX1, IL2RG, MLIP, RHPN2, SYP, EPHX3, SCN2B, PRELID1, CAMTA1, NCOR2, LSM1,
ZFYVE1, H1-3, MRPL34, IGFBP7, PDGFA, NASP, TCEAL1, FMN1, FOXO4, CRYAA, FAM186A, PRXL2A, RBPMS2, DCTD, QRICH1, SNX11, FAM193A, PTPRD, GOLGB1, EPAS1, ABCA8, ZNF608, LYSMD2, PWP2, CHCHD10,
GLI3, H2AC8, DENND1B, BOD1L1, POM121C, MS4A4A, ZNF438, PCDH18, PTK2B, TMPRSS5, CDK12, ZBTB8B, TYMP, HSPA5, KCNJ3, ZNF488, RAPSN, IRS1, CDKL5, TET1, PMS1, CNTNAP5, NEUROD1, RUMY2, E2F2,
SHROOM4, CATSPERZ, CEP295NL, SSC5D, NUDT21, SRRM2, PENK, MECOM, DMRTC1, RAD50, RGS1, SLAMF7, ZNF333, KIF24, ERC1, EFNA2, ZNF526, ONECUT2, UBB, RRBP1, MED26, RTCA, ITGA10, UNC79, FAT4,
SERPINA7, SCG5, PF4V1, APPL2, ATP5PD, AJAP1, FAS, WNT3, DPT, TMA7B, SETDB2, TM2D1, PALMD, SCAPER, BEX1, CISD3, BRI3, NR2F1, ARL10, DUSP3, ZNF267, DBT, MAML3, HERPUD2, DDX3X,
UBN2, MS4A4E, DLX3, SP140, ATAD2B, CD300LD, BDP1, ATP11C, NRXN1, FBRSL1, SCN2A, DPYSL2, VASH1, IRF6, POLQ, PTPRM, GPR4, TET2, CCDC66, APRT, CSMD3, ASAP2, XKRX, TENT2, RABGEF1,
DGKH, TIRAP, PHF21B, CNTLN, NAV2, RPL35A, FAM178B, REL, ERCC1, LRRIQ1, PTPN22, TBC1D19, HELZ, MRPL30, HMGA1, FXYD5, YBX3, TPP2, FXYD2, TMSB10, FAM120C, CNTN5, ZNF732, ESRP1, STAP2,
TUBGCP2, ALKBH6, PRKAR1A, EBNA1BP2, SELENOM, PYY, ARPP21, GPD1, SLURP1, EVA1B, KCNJ16, PTGER1, PCDHA7, CCDC15, ZNRF3, TMPRSS4, SPTA1, SLCO6A1, F2RL2, DYNLL1, NMRK1, PLEC, CPEB2, LYRM1, ANKRD12,
HBA2, C2CD4D, CAMK2A, CMTM5, GRIN2B, DHRS3, PTRHD1, GCM1, CREB3L1, TLCD2, CEP72, OTUD7B, MUCL3, IGF2BP3, MCAM, CNTN6, U2AF2, DHTKD1, CBLN3, GPR152, ARFGEF3, GPR139, NCOR1, PLCB4, RUNX2,
SMIM29, ZNF90, ERBIN, NEFH, GSTA3, PROCR, POLR1G, ACER2, HNRNPCL1, FANCM, HPGD, UTP14C, RREB1, DPAGT1, MED6, CENPV, ZNF541, PYY3, ZNF182, LRCH3, TMPRSS11D, CHGA, FAM227B, IL20RB, CLEC10A,
GPR162, CEP290, RPS19BP1, NDUFB8, HOXC4, RBM14-RBM4, OR10H2, H2BC7, EPSTI1, RUNX1T1, DST, IFITM2, SP140L, POM121, TBCK, IQSEC1, CORIN, PRL, TMEM160, CYSTM1, PCLAF, ZGPAT, EBF1, ANXA11, ZNF784,
RP9, OR52W1, LGALS9B, FBXL16, H2BC10, MMAA, TMEM150A, YKT6, ZNF600, DENND4C, ZNF708, ADSS1, PLEKHA5, BNC2, FBXO4, TENT5C, GNG3, PPARGC1B, FN1, THOC2, POGZ, LBHD1, KLHL10, ACADM, LEO1,
MTCL2, CHIC1, PPP3R2, CCER2, PCOLCE2, GOLM2, ZFP2, CCDC18, SH3PXD2B, DEPDC1B, NT5DC2, NRXN3, TRIOBP, BCL2L2, MAST4, TTC9B, ZKSCAN1, BMPR2, FLI1, NBEAL1, SLC22A8, SRGAP1, CASKIN2, TAS2R4, DLL1,
ID1, CCSER1, CMYA5, ELAVL4, SYN1, CXCR1, AKAP5, CECR2, GSDMA, PAX8, SLC19A3, MALSU1, PDE3A, GNG5B, APBB2, KCNG1, FBXL22, SLCO1B7, VGF, CCDC28B, MAMLD1, ASCC3, PSMG4, ANKIB1, LCTL,
PAIP1, TMEM254, DCTPP1, RAD9B, RAD54L, DNAH11, KNL1, PDS5A, GDF10, FAM135B, NDNF, GPER1, DCXR, TENM4, VIP, LRP1B, PCDHGB8P, PCDH11X, WBP1, USP2, OSCAR, TRMT112, PPP1R3E, CFB, ARHGEF39,
SIPA1L3, GALNT10, GUCY1A2, TSR3, TNFRSF25, MYH7, SEPTIN1, NCOA1, RIF1, PDZD9, VPS25, MRPS2, TSPAN18, PRDM7, RPL30, CCND3, GULOP, TMEM150B, H3C13, MEGF11, MT-CYB, CATSPERE, PPP3R1, ASPDH, MCIDAS,
CKAP2L, TRIM40, CHERP, NLGN1, UIMC1, IQCK, ANKDD1B, CSMD2, CRIPT, SAG, CDCA4, PPP1R17, BCL2L15, PROM1, LCOR, DLL4, MAP1B, CHD7, ACYP2, UQCRB, TMC6, DUOXA1, LY6G6F, CRIP3, TNFRSF13C,
RBM14, CEP85L, RIC8B, ZEB1, MSH5, BSN, H2BC11, RPL28, ERC2, ZNF274, MT-ND2, GPR82, ZNF117, RIN2, ATF2, SATB2, SYNE2, CRTAM, IDUA, SHANK2, ZNF609, NCAM1, ZNF711, HCN1, WWTR1,
ACD, RUMY1, PCDHB13, HYKK, SEC24B, CORO2B, ATRX, RARA, FDX2, VPS13B, PARVG, ADGRE5, MED29, SNAPC3, WNK1, PCLO, USH2A, DIAPH3, GPR151, MACF1, IL33, DNTTIP2, NDUFAB1, SFR1, RPL18A,
MC5R, IDH3G, SAP130, HSD3B2, KCNB2, POLR2C, PPIE, FIBIN, WIPF3, GYPB, EP400, TEX47, SCN8A, ICAM2, FAM228B, IFITM3, UNC13D, SS18L2, DESI1, HMCN1, CHORDC1, UPF2, GADD45GIP1, COMTD1, RBM38,
TRPV4, COX7C, FKBP9, GABRD, NAB1

Gene list: Genes Changed In Pons Of ATXN3-KI HOM Mice GSE117605
Study: GSE117605
